Set: GSE181959 3 V 0 DEXTRAN MOUSE
Species: Mus musculus
Database: Enrichr library RummaGEO DrugPerturbations 2025
Study: GSE181959
Set type: genes differentially expressed after treatment with a drug or compound
Resource: https://rummageo.com/

Up-regulated or higher (56):
- Csgalnact1 (chondroitin sulfate N-acetylgalactosaminyltransferase 1)
- Cyb561 (cytochrome b-561)
- Mmp14 (matrix metallopeptidase 14 (membrane-inserted))
- Tpd52 (tumor protein D52)
- Cobl (cordon-bleu WH2 repeat)
- Ccdc8 (coiled-coil domain containing 8)
- Aoah (acyloxyacyl hydrolase)
- Cyria (CYFIP related Rac1 interactor A)
- Ung (uracil DNA glycosylase)
- Pram1 (PML-RAR alpha-regulated adaptor molecule 1)
- Hk1 (hexokinase 1)
- Spata46 (spermatogenesis associated 46)
- Rab44 (RAB44, member RAS oncogene family)
- Macc1 (metastasis associated in colon cancer 1)
- Ucp2 (uncoupling protein 2 (mitochondrial, proton carrier))
- Il18bp (interleukin 18 binding protein)
- Man1c1 (mannosidase, alpha, class 1C, member 1)
- Adam8 (a disintegrin and metallopeptidase domain 8)
- Hspg2 (perlecan (heparan sulfate proteoglycan 2))
- Dnajc12 (DnaJ heat shock protein family (Hsp40) member C12)
- Serpina7 (serine (or cysteine) peptidase inhibitor, clade A (alpha-1 antiproteinase, antitrypsin), member 7)
- Cd37 (CD37 antigen)
- Rbbp8 (retinoblastoma binding protein 8, endonuclease)
- Pgm3 (phosphoglucomutase 3)
- Fermt3 (fermitin family member 3)
- Morc3 (microrchidia 3)
- Tnfrsf8 (tumor necrosis factor receptor superfamily, member 8)
- Itgb2 (integrin beta 2)
- Relb (Relb proto-oncogene, NFKB subunit)
- Fgl1 (fibrinogen-like protein 1)
- Spryd3 (SPRY domain containing 3)
- Ska1 (spindle and kinetochore associated complex subunit 1)
- Mmp27 (matrix metallopeptidase 27)
- Fgr (FGR proto-oncogene, Src family tyrosine kinase)
- Slc24a1 (solute carrier family 24 (sodium/potassium/calcium exchanger), member 1)
- Cyrib (CYFIP related Rac1 interactor B)
- Ehbp1l1 (EH domain binding protein 1-like 1)
- Cd300a (CD300A molecule)
- Klf2 (Kruppel-like transcription factor 2 (lung))
- Uhrf1 (ubiquitin-like, containing PHD and RING finger domains, 1)
- Slc11a1 (solute carrier family 11 (proton-coupled divalent metal ion transporters), member 1)
- Pou2f2 (POU domain, class 2, transcription factor 2)
- Gas2l1 (growth arrest-specific 2 like 1)
- Jak3 (Janus kinase 3)
- Iqgap1 (IQ motif containing GTPase activating protein 1)
- Rhob (ras homolog family member B)
- Adgb (androglobin)
- Radx (RPA1 related single stranded DNA binding protein, X-linked)
- Tmprss2 (transmembrane protease, serine 2)
- Ano6 (anoctamin 6)
- Adap1 (ArfGAP with dual PH domains 1)
- Camk2a (calcium/calmodulin-dependent protein kinase II alpha)
- Grk6 (G protein-coupled receptor kinase 6)
- Rac2 (Rac family small GTPase 2)
- Isyna1 (myo-inositol 1-phosphate synthase A1)
- Ncf1 (neutrophil cytosolic factor 1)

Down-regulated or lower (27):
Aadat, Abcg2, Abcg8, Aox1, Cyb5d2, Cyp4v3, Dnajc28, Dnase2b, Elovl3, Enpp5, Ftcd, Gja10, Hacd1, Mtfr1l, Nanp, Nnt, Parp6, Phyh, Pithd1, Pitx3, Polg2, Rdm1, Reck, Slc15a5, Slc38a4,
Stard5, Tnfrsf25
